CRCGN015_MCF10A.WT.HP_24H:P21
Homo sapiens, Harmonizome dataset Carcinogenome Chemical Perturbation Carcinogenicity Signatures

spironolactone 11.24 um perturbation at 24 h in MCF10A.WT.HP (Carcinogenome)

Set type: small molecule perturbation
Association: gene-small molecule perturbation associations by differential expression of gene following small molecule perturbation
Measurement: gene expression by L1000 assay

Increased expression (49):
- PPP1R13B (protein phosphatase 1 regulatory subunit 13B)
- H2BC12 (H2B clustered histone 12)
- HBA1 (hemoglobin subunit alpha 1)
- FHL2 (four and a half LIM domains 2)
- ST3GAL5 (ST3 beta-galactoside alpha-2,3-sialyltransferase 5)
- TMEM50A (transmembrane protein 50A)
- PRKCH (protein kinase C eta)
- ANKRD10 (ankyrin repeat domain 10)
- DNAJB2 (DnaJ heat shock protein family (Hsp40) member B2)
- MARK3 (microtubule affinity regulating kinase 3)
- LRP10 (LDL receptor related protein 10)
- MSRA (methionine sulfoxide reductase A)
- H2BC9 (H2B clustered histone 9)
- SLC39A2 (solute carrier family 39 member 2)
- EPHB2 (EPH receptor B2)
- CCDC92 (coiled-coil domain containing 92)
- HOXA1 (homeobox A1)
- LEP (leptin)
- DYNC1LI2 (dynein cytoplasmic 1 light intermediate chain 2)
- TENT2 (terminal nucleotidyltransferase 2)
- PHKB (phosphorylase kinase regulatory subunit beta)
- ZDHHC6 (zDHHC palmitoyltransferase 6)
- SMNDC1 (survival motor neuron domain containing 1)
- H2BC4 (H2B clustered histone 4)
- COL4A1 (collagen type IV alpha 1 chain)
- GALNT15 (polypeptide N-acetylgalactosaminyltransferase 15)
- TRIP4 (thyroid hormone receptor interactor 4)
- SOX15 (SRY-box transcription factor 15)
- ECD (ecdysoneless cell cycle regulator)
- DUSP14 (dual specificity phosphatase 14)
- TSPAN5 (tetraspanin 5)
- CHIT1 (chitinase 1)
- H2BC5 (H2B clustered histone 5)
- GRAP2 (GRB2 related adaptor protein 2)
- GPR87 (G protein-coupled receptor 87)
- ARFIP2 (ARF interacting protein 2)
- ASCC3 (activating signal cointegrator 1 complex subunit 3)
- NPPB (natriuretic peptide B)
- TBC1D3G (TBC1 domain family member 3G)
- LAG3 (lymphocyte activating 3)
- SNRNP27 (small nuclear ribonucleoprotein U4/U6.U5 subunit 27)
- YIPF5 (Yip1 domain family member 5)
- DHDDS (dehydrodolichyl diphosphate synthase subunit)
- ZDHHC3 (zDHHC palmitoyltransferase 3)
- IVL (involucrin)
- HACD2 (3-hydroxyacyl-CoA dehydratase 2)
- TRPM4 (transient receptor potential cation channel subfamily M member 4)
- FAM13B (family with sequence similarity 13 member B)
- CCKBR (cholecystokinin B receptor)

Decreased expression (49):
KIFBP, DDIT4, CDC45, TCTA, MTERF3, CD320, NLRP4, FASTKD5, NT5DC2, COG7, GDF15, RFWD3, TEAD4, MYBL2, CDT1, WRAP53, CANT1, CLN6, DNMT1, MAPKAPK3, FOS, CHAF1B, MSMO1, PYCR1, LYRM1,
INPP5E, CRK, PCYT2, AHCY, CCDC85B, CHMP4B, NTHL1, PIMREG, RALY, SF3A2, FOXM1, CSGALNACT2, STXBP2, POLD1, ADAT1, ZNF32, TTC12, SNX6, FCHSD2, STUB1, LTF, ETV4, RIC8B, ARHGEF2
